Organism: Homo sapiens
Source: Enrichr library LINCS L1000 Chem Pert
Set type: genes differentially expressed after treatment with a drug or compound
Resource: https://clue.io/

Up-regulated or higher (55):
- ACAA2 (acetyl-CoA acyltransferase 2)
- ADRA2B (adrenoceptor alpha 2B)
- APOBEC3A (apolipoprotein B mRNA editing enzyme catalytic subunit 3A)
- APOBEC3B (apolipoprotein B mRNA editing enzyme catalytic subunit 3B)
- ARFIP1 (ARF interacting protein 1)
- ARHGAP12 (Rho GTPase activating protein 12)
- ARHGAP33 (Rho GTPase activating protein 33)
- ARID5B (AT-rich interaction domain 5B)
- ARMH3 (armadillo like helical domain containing 3)
- ATF4 (activating transcription factor 4)
- ATXN10 (ataxin 10)
- BCAP29 (B cell receptor associated protein 29)
- BTBD2 (BTB domain containing 2)
- BTF3P11 (basic transcription factor 3 pseudogene 11)
- C11orf71 (chromosome 11 open reading frame 71)
- CACNA1I (calcium voltage-gated channel subunit alpha1 I)
- CCDC59 (coiled-coil domain containing 59)
- CD27 (CD27 molecule)
- CD44 (CD44 molecule (IN blood group))
- CDC20 (cell division cycle 20)
- CPOX (coproporphyrinogen oxidase)
- CYP1A2 (cytochrome P450 family 1 subfamily A member 2)
- CYP51A1 (cytochrome P450 family 51 subfamily A member 1)
- CYTH1 (cytohesin 1)
- DNAH3 (dynein axonemal heavy chain 3)
- ERG (ETS transcription factor ERG)
- ERG28 (ergosterol biosynthesis 28 homolog)
- FAH (fumarylacetoacetate hydrolase)
- FBXL6 (F-box and leucine rich repeat protein 6)
- GNAT1 (G protein subunit alpha transducin 1)
- HBB (hemoglobin subunit beta)
- HEMK1 (HemK methyltransferase 1, mitochondrial release factors N(5)-glutamine)
- HPCAL1 (hippocalcin like 1)
- HUNK (hormonally up-regulated Neu-associated kinase)
- IL16 (interleukin 16)
- INTS9 (integrator complex subunit 9)
- ITIH3 (inter-alpha-trypsin inhibitor heavy chain 3)
- LAP3 (leucine aminopeptidase 3)
- LGI1 (leucine rich glioma inactivated 1)
- MAP7D1 (MAP7 domain containing 1)
- NCR1 (natural cytotoxicity triggering receptor 1)
- PCM1 (pericentriolar material 1)
- PGAM1 (phosphoglycerate mutase 1)
- PLPBP (pyridoxal phosphate binding protein)
- POLR2I (RNA polymerase II subunit I)
- PRCP (prolylcarboxypeptidase)
- PTH (parathyroid hormone)
- RPS6KB1 (ribosomal protein S6 kinase B1)
- SMC3 (structural maintenance of chromosomes 3)
- SMNDC1 (survival motor neuron domain containing 1)
- TAF6 (TATA-box binding protein associated factor 6)
- TRIM13 (tripartite motif containing 13)
- WASHC3 (WASH complex subunit 3)
- ZNF10 (zinc finger protein 10)
- ZNF83 (zinc finger protein 83)

Down-regulated or lower (25):
- CARMIL1 (capping protein regulator and myosin 1 linker 1)
- CCL18 (C-C motif chemokine ligand 18)
- HOMER2 (homer scaffold protein 2)
- CDT1 (chromatin licensing and DNA replication factor 1)
- ITGB5 (integrin subunit beta 5)
- CD69 (CD69 molecule)
- MVB12B (multivesicular body subunit 12B)
- DNPH1 (2'-deoxynucleoside 5'-phosphate N-hydrolase 1)
- REX1BD (required for excision 1-B domain containing)
- ARMC9 (armadillo repeat containing 9)
- CORO1A (coronin 1A)
- CDC14B (cell division cycle 14B)
- KNOP1 (lysine rich nucleolar protein 1)
- NRCAM (neuronal cell adhesion molecule)
- ABCA5 (ATP binding cassette subfamily A member 5)
- ATP2C1 (ATPase secretory pathway Ca2+ transporting 1)
- CD24 (CD24 molecule)
- TMEM97 (transmembrane protein 97)
- ATRX (ATRX chromatin remodeler)
- DPY19L2P2 (DPY19L2 pseudogene 2)
- YME1L1 (YME1 like 1 ATPase)
- LOC644450
- HFE (homeostatic iron regulator)
- C6orf62 (chromosome 6 open reading frame 62)
- CTTN (cortactin)

Gene set: CPC004 HCC515 6H-thalidomide-10.0
